Gene set: AKT3 knockdown 96h PC3
Species: Homo sapiens
Database: Enrichr library L1000 Kinase and GPCR Perturbations
Set type: genes differentially expressed after knockdown, knockout, mutation or overexpression of the named gene
Resource: https://clue.io/

Up-regulated or higher (300):
A4GNT, ABI3BP, ACTN2, ADCY1, ADCY9, AIPL1, ALOX5, ALX3, AMH, ANKRD6, ANXA9, APOA2, ARHGAP26, ARHGEF2, ARHGEF38, ARID5B, ARSD, ARSF, ATP1B4, ATP2A1, ATXN3, ATXN8OS, AVPR1A, B3GALT5, B3GNT3,
BCL2L2, BCL9, BIN3-IT1, BLCAP, BPHL, BRD9, BRME1, C22orf46P, CACNG2, CACNG5, CADM1, CAMK1G, CAMTA2, CANT1, CAPN3, CARD14, CASP10, CBLB, CBLIF, CBY1, CCDC30, CCR6, CD2BP2, CD300A, CDKN1A,
CEACAM4, CELA3B, CEP152, CEP290, CFAP43, CFTR, CHN1, CHRNB4, CHRNG, CIITA, CKLF, CLCN4, CLDN14, CNGA1, CNOT6, CNTNAP3B, COMMD4, CRHR1, CSNK1D, CST2, CXCR6, CXXC4, CYP11A1, DAXX, DBT,
DEPDC5, DKK2, DLG2, DLGAP2, DMPK, DRICH1, DRP2, DSTYK, ECEL1, EDN1, EFR3B, EIF4A2, ELAC2, ELSPBP1, EPB41L5, ERCC5, ESR2, ETAA1, FAAP24, FAM149A, FAM186A, FAM204A, FHIP2B, FLJ11292, FLJ11710,
FMO4, FRMD4A, GAD2, GALT, GCNT4, GFRA2, GGA2, GGTLC2, GLRX, GOLGA6A, GOLGA8G, GPR153, GPR75, GRB10, GRIN1, GRM5, GRN, GTF2H2B, GYS2, H2AC8, H2BC13, H4C2, HBBP1, HCN4, HDHD5,
HERC2, HMOX1, HSD17B1, HSD17B14, HSPA12A, HTR1B, HTR3A, IBA57, IFNW1, IGFBP2, IKBKB, IL15RA, IL21, IL23A, ING4, INSIG1, ISG20, ITFG2, ITGB2, JRK, KCNA1, KCNB2, KCNJ5, KCNK2, KCNV2,
KIR2DL1, KLHL24, KRTAP2-4, LARP7, LCN1, LGALS8, LILRB5, LIMCH1, LINC02249, LMTK1, LOC100294145, LOC647070, LOC729164, LOC92249, LPIN1, MAGEB4, MAMLD1, MAP3K13, MAPK11, MARF1, MATN1, MC3R, MINK1, MLLT10, MMP20,
MMP27, MRPL19, MRPL22, MTM1, MTMR10, MYH1, MYOM2, N4BP2L1, NBR2, NCOA3, NDST2, NEUROD2, NOD1, NPFF, NPY6RP, NR1H2, NR5A1, NXPH3, OCLN, OLFM1, OPRD1, OR2F1, OR3A3, OR7E24, OTUB1,
P4HB, PAFAH2, PAM16, PCDHGA8, PDCD6, PDE1B, PDE6H, PDGFB, PIK3R2, PIN4, PKD1L1-AS1, PLA2G1B, PLLP, PLP2, PNMA8A, PON1, PPARA, PPEF2, PPWD1, PRUNE2, PXDC1, RAB11FIP3, RAB31, RAB6B, RAP1GAP,
RAPGEF3, REPS1, RIMS1, RIPPLY3, RNH1, RNPS1, ROBO4, RP2, RPS14, SCAPER, SEC63, SEMA7A, SEMG1, SERGEF, SIK2, SLC13A4, SLC24A2, SLC25A10, SLC25A16, SLC30A4, SNORA21, SNX2, SOCS1, SOX4, SSBP2,
SSTR2, ST8SIA5, STK10, STK25, STXBP5L, SUGP1, SUSD4, SYF2, SYT12, TAS2R13, TAS2R14, TASP1, TBX6, TEP1, TIGAR, TMEM156, TNS1, TRAPPC11, TRAPPC6A, TRIM2, TRIM48, TRMO, TRMT44, TRPC4, TRPM3,
TSPAN2, TTC23, TTLL5, TULP1, UBA5, UGT2B15, ULK2, UNC45A, USP2, USP3, VAMP1, VDR, VNN1, WWP2, ZC2HC1C, ZFHX3, ZNF140, ZNF277, ZNF480, ZNF518A, ZNF695, ZNF701, ZNF711, ZNF76, ZNF835

Down-regulated or lower (300):
ASNSD1, PTCD1, OSM, RPL3L, DCTN5, PHTF2, SLC30A5, RAD51C, RPL7A, RPS3, PAFAH1B3, DDX17, ATP13A2, SEPTIN2, ZMPSTE24, CCDC86, PDK1, ANKMY1, PPP2R5A, GDNF, EMC1, TNNC1, KIF2C, SMURF1, ICMT,
PPA2, BUB1, HACL2, CDY1, BPNT2, COPB2, RITA1, SCLY, SUV39H1, CCNA2, ABCG4, NXT1, EXOG, SEC22A, SLC35H1, MRPS7, TWF1, KRT37, BOP1, SP2, STUB1, NAT10, ADGRF1, GTF3C1, CDKL5,
SLC25A17, SYPL1, MRPL20, RAB2A, SUMO3, ORC5, GRM7, PSG11, CENPI, MYH13, GRK6, NDUFB1, GLRA2, CATSPERZ, BCCIP, COPS6, DTX2P1-UPK3BP1-PMS2P11, NPEPL1, DAG1, ALDOA, FIRRM, ENOPH1, CREG1, MYL3, GSTM2,
LYN, GEMIN7, AK1, PHF7, CEBPA, NXPE3, MRPS16, SRSF1, ZNF197, TRBV10-2, PRPS1, NCAPG2, IFNA6, DPF2, NSD2, NUP85, ZNF426, WNT16, SNX24, RUVBL2, PSTPIP1, CSK, LORICRIN, PTCH2, EXOSC2,
MAPK1IP1L, PUS7, DMAC2, HEATR1, KRT10, RAC2, ARF1, MATN4, TMX2, KLK15, ELP5, RPS4X, MRPS18C, CEP97, FSTL4, FASTKD2, GNGT1, GART, LAPTM4B, MRM1, LOC100131510, NFYA, BARX2, PAX3, TASOR,
G3BP2, RRP1B, FRS3, UPK3A, BCLAF1, COG2, RHOT1, PHKA1, ANAPC1, CNBP, ANP32E, LRFN4, GFRA3, TNK2, PTDSS2, NRF1, PISD, BBS7, NFKB1, ADGRB3, ZNF207, IL36A, ELP6, PRKACG, GSK3A,
HNRNPA0, DNAI7, IARS2, SLC25A31, LGMN, POLA1, HJURP, CDX4, NF2, BIRC5, MSL3, RPS6, PBOV1, STAMBPL1, NOS3, XPO1, AKAP10, RAD51, CENPB, ALG8, IRS4, TYMS, PUS1, NOC2L, DNTTIP2,
CFAP70, UTP20, OTUD7B, UBA3, CTNNA1, TADA2A, IPO4, MLEC, MORC1, KLHL1, ZCCHC4, PRDM9, ODF1, SREK1, EBF2, SLC30A1, AIFM1, TUBA1C, RS1, SAA3P, RPL32, NIN, ARIH2, ZNF410, CD302,
CDC25A, DHRS7, SAE1, RAE1, LOC100506571, SLC12A4, RDH8, NUP98, RPL30, PDCD10, ZSCAN5A, CLEC1B, CENPA, PLK1, CCT6A, HTR1D, EXT2, S100A6, PARP1, TMEM164, OPCML, TUBA8, RXRB, PSCA, DCAKD,
TRIP13, PLK4, PBX2, TRAIP, EPHB2, TBX10, SRM, RPL9, ISCA1, RASSF8, TBX4, RPS3A, TIMELESS, NUP160, HRC, ACTL7A, FIS1, PDCD2, FOXD2, RPL21, SUPT5H, RPS19, COX11, HEXA-AS1, NIPSNAP1,
FAM20B, ZNF79, ZNF451, DGKE, TSPAN4, DNAJC11, QSER1, KDSR, TMCO1, KPNB1, CCDC33, BMPR1B, PDLIM2, CTDSPL, TIMM8B, SLC1A5, PDE11A, FOXL1, S100A7, ERCC6L, PAX5, HYAL4, ORC2, VSIG10, NUP62,
INSRR, FKRP, ATP6AP1, MST1L, NEK2, SLC2A8, EPRS1, OXA1L, GRK1, LOC100130741, ARHGAP11A, UQCRC1, CSNK1G3, APIP, RPLP0, MKRN7P, PRM1, CRYGC, CT62, DCUN1D4, PTOV1, IPO5, TUBA1B, H3-3B, RWDD2A
